Gene list: Expressed Spopmut Prostate Organoids GSE94839 1
Species: Mus musculus
Database: Enrichr library RNAseq Automatic GEO Signatures Mouse
Study: GSE94839
Set type: genes differentially expressed between conditions of a GEO RNA-seq study

Up-regulated or higher (249):
1110059G10Rik, 1700003E16Rik, 1700030J22Rik, 4930523C07Rik, 9330159F19Rik, A730061H03Rik, Abca5, Abcc2, AC139131.1, Acbd5, Acot6, Adgrf2, Adgrf5, Adgrv1, Ak1, Ak9, Aldh1a1, Ankrd29, Ap1g1, Apaf1, Aph1c, Apol10b, Arhgef37, Arid2, Armc2,
Asxl1, AY074887, B3glct, B430203G13Rik, Bbs9, Bex1, Bmyc, Borcs7, Ca13, Cabp4, Cadps2, Calhm2, Camkmt, Carmil1, Ccdc85a, Ccl11, Cd109, Cd9, Cebpa, Celf5, Cemip, Ces1g, Chmp1b2, Cldn1, Cnrip1,
Col15a1, Col22a1, Col23a1, Col4a6, Cst6, Cyb561d2, Cyp26b1, Dact1, Dazap2, Dclre1c, Ddt, Dkk3, Dnah7c, Dpy19l4, Edaradd, Elk4, Enkur, Exd2, Fah, Faim2, Fbxl21, Fhod3, Flvcr2, Fmo1, Foxp1,
Gabpa, Ggh, Gja5, Gm10033, Gm10284, Gm14018, Gm14057, Gm14740, Gm15066, Gm21778, Gm43720, Gm5559, Gm5987, Gm6136, Gm8226, Gm8730, Gm9923, Gna13, Gnaz, Gpr156, Gpr85, Gria3, Grid1, Grik2, Grin2a,
Grm7, Hecw2, Helz, Hnf4a, Hoxa10, Hs3st1, Ifitm1, Ifitm3, Ifngr2, Il15ra, Il2rg, Il7, Ino80c, Iqgap2, Irf5, Irgm1, Itga4, Itga8, Itgam, Kansl2-ps, Kat5, Kcnj2, Kcnk7, Kctd14, Rbp2,
Kif17, Kifbp, Klhl9, Large1, Ldhb, Lrch1, Lrtm1, Macrod2, Map3k7cl, Mapk10, Milr1, Mmp25, Mpc1, Mppe1, Msrb2, Mthfsl, Mx1, Mxd4, Nmi, Myo1g, Myrip, Ndnf, Ndrg1, Neb, Nedd9,
Net1, Cnp, Ntng1, Nwd1, Oacyl, Pcdhb7, Pcdhga4, Pcmtd1, Pdk4, Pecam1, Peg3, Pfkfb4, Pik3c2a, Pou2af3, Ppm1k, Ppp1r1b, Ppp1r9a, Prkag3, Prxl2c, Psd3, Psg25, Pten, Ptpn5, Ptprt, Ptrhd1,
Rab11b, Rab29, Rab3c, Rab40b, Raet1e, Rasl11b, Rb1, Rbl2, Relb, Rgs4, Rgs5, Rinl, Ripply3, Rnf152, Ror1, Rrad, Rtn1, Sbf2, Scrn1, Sema3d, Sertad4, Sgcb, Sgk3, Sim1, Sla2,
Slc14a1, Slc22a5, Slc2a9, Nat2, Slco3a1, Slco5a1, Spata2l, Spin1, Spin2c, Spop, St18, St6galnac2, Stxbp3, Sulf2, Sult1a1, Tm7sf3, Tmem150c, Tmem254, Tmod2, Tnfrsf11b, Tnip1, Tnrc18, Tprg1, Trim63, Trpc1,
Trpm6, Tsc22d1, Tspan2, Tspyl1, Ttc33, Ubash3b, Ucp2, Was, Wdr35, Wdr6, Wnk3, Wnt10a, Zbed6, Zfp273, Zfp454, Zfp551, Zfp563, Zfp667, Zfp672, Zfp758, Zfp784, Zfp788, Zfp976, Sp2

Down-regulated or lower (250):
4921536K21Rik, 4931440P22Rik, 5031439G07Rik, 6030458C11Rik, Aagab, Abcb4, Acot13, Acy1, Adissp, Aggf1, Aipl1, Alg1, Alkbh2, Alx4, Amy2a5, Aoc2, Ap2a1, Ap3b2, Apof, Aprt, Arfip2, Arhgap39, Arl10, Ascc2, Atf4,
Atf5, Atp11a, Atp1a2, Babam2, Bmp5, Brd2, Ca15, Cage1, Calr3, Ccdc162, Ccdc24, Cdc37, Cdk4, Cdpf1, Cdr2l, Cep131, Cep290, Chchd6, Chka, Ciita, Cirbp, Cln6, Cmtr1, Coa8, Coq5,
Cox15, Csn3, Cyp27b1, Ddx41, Ddx59, Dtd2, Eif4g3, Elp2, Ercc6l2, Ero1a, Esyt3, Fam184a, Fance, Fasn, Fbf1, Fbxl6, Fermt3, Fkbp11, Fndc8, Foxred1, G430095P16Rik, G530012D18Rik, Galnt14, Gfm2, Gfus,
Gm10335, Gm10481, Gm10709, Gm10774, GM10974, Gm12161, Gm12537, Gm12854, Gm12917, Gm13517, Gm13988, Gm14681, Gm15484, Gm15953, Gm16216, GM17402, GM17571, Gm17812, Gm18782, Gm20796, Gm21596, Gm2316, Gm2451, Gm2810, Gm29394,
Gm4335, Gm43712, Gm4617, Gm4724, Gm5069, Gm6505, Gm6565, Gm8116, Gnat2, Gnpat, Gon4l, Gpn1, Gpr137b, Gpx4, Grap2, Grep1, H2-DMa, H2ac6, H2bc4, Hcn2, Hlcs, Hspbp1, Htatip2, Htra2, Iffo2,
Ifi204, Ints2, Iqcb1, Iqck, Isyna1, Jmjd7, Kmo, Kri1, Krtcap2, Lonrf3, Lsm7, Ly6g5b, Mcat, Med15, Metrnl, Mettl8, Mlh1, Mllt11, Mlx, Mmab, Mrm1, Mrm2, Mrpl10, Mrpl2, Mrpl34,
Mrpl52, Mslnl, Mtcl1, Mto1, Myh8, Myo5a, Naaa, Nadsyn1, Nanp, Ncdn, Necab3, Nkain1, Npepl1, Nprl3, Nthl1, Nudt8, Ogg1, Otog, Pabpc1, Paxip1, Pcyox1, Pde6g, Pex10, Phf7, Phospho1,
Phxr4, Pigk, Pin4-ps, Pla2g4b, Pofut1, Poldip2, Polr1has, Ppp1r11, Ppp3cc, Pramel5, Prodh, Psmg1, Pusl1, Qtgal, Rars2, Rbks, Retn, Rfesd, Rnaseh2a, Rnf157, Rnft2, Rpap1, Rpl36-ps3, Rpl5-ps2, Rps12,
Rps12-ps9, Rps18-ps5, Rrm2b, Sbf1, Shisal1, Slc25a40, Slc26a8, Slc2a1, Slc33a2, Slc4a1ap, Snx22, Snx5, Spire1, Stard3nl, Steep1, Stk10, Taf2, Taf6, Tbc1d16, Tbc1d32, Tbccd1, Tfam, Thrsp, Ticam2, Timcc,
Timm44, Timmdc1, Tmem143, Tmem267, Tmtc4, Tomm34, Top1mt, Trappc6a, Trmt2a, Trub1, Tut1, Tyr, Utp15, Vma12, Vps25, Wtip, Zbtb25, Zbtb8os, Zc3h8, Zdhhc6, Zfas1, Zfp346, Zfyve19, Zswim7, Zwint
